CPC013 A375 6H-1391-0741-10.0
Homo sapiens, Enrichr library LINCS L1000 Chem Pert

Set type: genes differentially expressed after treatment with a drug or compound
Resource: https://clue.io/

Up-regulated or higher (54):
CYP2W1 SYNGR3 XPO7 CDHR1 ZNF33B FBXO9 HDAC6 APOE ASS1 MISP ERLIN1 APBA1 CENPI AP3S2 AGER CA4 CLDN14 AMDHD2 BET1 CTF1 JUN HSD17B11 CALHM2 BABAM2 GYS1
HAVCR1 GPRASP3 ARFGAP1 H2BC8 C11orf71 GRID2 MAIP1 DCAF10 AOX1 STXBP2 AP2S1 PTK2B KLF3-AS1 CD4 THAP11 GPATCH1 ADH5 DTNA CBLL1 RRAGA C2CD5 WASHC3 CDH3 ASRGL1 DDR1
UBE2C CEP76 CD40 DENR

Down-regulated or lower (41):
APBB2 CAPRIN2 ABI2 RREB1 CREBBP SPINK2 AP2S1 GAS2 VAT1 WSB2 COLGALT2 ASGR2 STAMBP ACOX1 CAPZA2 PKLR GNPDA1 ZNF586 ADAP1 NOP14-AS1 WNT7A ITCH RGS5 BRCA2 ACSBG1
GCAT MYO1F HSPH1 PRL ITIH4 MELK GOLGA1 CENPM BBS4 TBPL1 CIB2 AP1M2 CPNE6 BGN COPZ2 CDADC1
